CPC006 A375 6H-BRD-K56411643-10.0
Homo sapiens, Enrichr library LINCS L1000 Chem Pert

Set type: genes differentially expressed after treatment with a drug or compound
Resource: https://clue.io/

Up-regulated or higher (85):
DICER1 MYCBP2 RASGRP2 KIF18B UTP14A REG1CP GLP2R NPTN PTK2B C11orf71 ABCA4 TCP11L1 CAPN10 NOTCH1 SFRP1 HNF4G FOXC2 PTPN22 HSD17B11 CCDC91 NREP DGCR11 BCL6 GTF2H3 CDC27
IGHM CACYBP TBC1D1 LAP3 KDM4A GHR COL4A3 DYRK1B CORO1A PRCP KIRREL1 DECR2 UBE2C REEP5 TBC1D13 AP2S1 DUSP5 ZNF512B AK2 C5 AASS SYTL2 TAF4 HSPH1 PHGDH
DNMT1 BSPRY TLCD3A NPHP4 IL27RA HOMER2 OLFML2B GPR22 EPS8L2 ABR HSP90B1 ZNF148 APAF1 ARID5B FAIM CNMD UBQLN2 BIRC2 NPTX1 COPZ2 JPT2 GRN HDC PPCDC ZNF586
DSG2 INF2 MELK NTRK2 ITGB5 DLGAP2 CCL25 ADH5 HEMK1 ARHGAP19

Down-regulated or lower (30):
ACTG1, ADCY2, AGBL2, AICDA, APPBP2, ARHGAP25, ATXN7L1, BAHCC1, BCAT1, CACNB2, CALM1, CES3, CHEK2, COPB2, DAXX, EGFR, ETV5, EXOC2, FAM117A, FLOT1, HROB, IDH2, LINC01565, LMF2, PDLIM1,
POP4, PSMG1, SKP1, STAT5B, ZNF821
